Set: BRD-K72414522_AZD-5438_PC3_24_h_0.04_um
Species: Homo sapiens
Database: Harmonizome dataset LINCS L1000 CMAP Signatures of Differentially Expressed Genes for Small Molecules
Set type: small molecule perturbation
Association: gene-small molecule associations by differential expression of gene following small molecule perturbation
Measurement: gene expression by L1000 assay

Increased expression (36):
- 1060P11.3
- ABLIM1 (actin binding LIM protein 1)
- ACTA2 (actin alpha 2, smooth muscle)
- AKR1B10 (aldo-keto reductase family 1 member B10)
- ALDH1A1 (aldehyde dehydrogenase 1 family member A1)
- AMPD3 (adenosine monophosphate deaminase 3)
- BHLHE40 (basic helix-loop-helix family member e40)
- CA12 (carbonic anhydrase 12)
- CD34 (CD34 molecule)
- CD44 (CD44 molecule (IN blood group))
- CEACAM1 (CEA cell adhesion molecule 1)
- CKB (creatine kinase B)
- CTSZ (cathepsin Z)
- DDX3Y (DEAD-box helicase 3 Y-linked)
- EFHD1 (EF-hand domain family member D1)
- ENPP2 (ectonucleotide pyrophosphatase/phosphodiesterase 2)
- EPHB2 (EPH receptor B2)
- IL32 (interleukin 32)
- IL6 (interleukin 6)
- KIAA0930 (KIAA0930)
- LRIG1 (leucine rich repeats and immunoglobulin like domains 1)
- MAF (MAF bZIP transcription factor)
- MLPH (melanophilin)
- MYLK (myosin light chain kinase)
- NFATC3 (nuclear factor of activated T cells 3)
- NUPR1 (nuclear protein 1, transcriptional regulator)
- PIK3C2B (phosphatidylinositol-4-phosphate 3-kinase catalytic subunit type 2 beta)
- PLAGL1 (PLAG1 like zinc finger 1)
- RBKS (ribokinase)
- SCGB1D2 (secretoglobin family 1D member 2)
- SCGB2A2 (secretoglobin family 2A member 2)
- SERPINE2 (serpin family E member 2)
- SFN (stratifin)
- SFRP1 (secreted frizzled related protein 1)
- SH3BP4 (SH3 domain binding protein 4)
- TGM2 (transglutaminase 2)

Decreased expression (17):
- NGRN (neugrin, neurite outgrowth associated)
- CEP57 (centrosomal protein 57)
- ATP6V0E1 (ATPase H+ transporting V0 subunit e1)
- CYP1B1 (cytochrome P450 family 1 subfamily B member 1)
- HP (haptoglobin)
- NRN1 (neuritin 1)
- ADGRG6 (adhesion G protein-coupled receptor G6)
- CXCR4 (C-X-C motif chemokine receptor 4)
- MNDA (myeloid cell nuclear differentiation antigen)
- DHRS2 (dehydrogenase/reductase 2)
- PJA2 (praja ring finger ubiquitin ligase 2)
- SLPI (secretory leukocyte peptidase inhibitor)
- GNA15 (G protein subunit alpha 15)
- PRKCI (protein kinase C iota)
- SLC27A3 (solute carrier family 27 member 3)
- PCDH9 (protocadherin 9)
- BCAT1 (branched chain amino acid transaminase 1)
